# KU-C103874

Organism: Homo sapiens
Source: Enrichr library LINCS L1000 Chem Pert Consensus Sigs
Set type: genes differentially expressed after treatment with a drug or compound
Resource: https://maayanlab.cloud/sigcom-lincs/#/Download

Up-regulated or higher (244):
RASSF1, SYT11, TCTN1, PLAT, INSM1, BAZ1A, SRC, ZNF160, MMP9, NUP62, SNCAIP, MPO, COL1A2, SLC2A5, PLP1, KCTD3, UBE2C, DPYSL3, LYZ, COMP, EIF5A, TYROBP, OXA1L, HMMR, PPIF,
LCN2, CD14, CALD1, CSAD, TMEM47, NUBPL, MPZL2, SRM, SUPT16H, TCAF1, THBS2, NFAT5, SNX11, BPHL, RGS4, CDH2, PALMD, CSTA, GJA1, ID4, ZNF544, TGFBR2, STON1, ZNF91, RHOB,
GATM, NFIB, ZNF329, CX3CR1, TCEAL2, COL3A1, RBP1, PGAM1, TSEN2, CST7, ZNF586, POSTN, ZCCHC14, GPRC5B, JADE2, PDGFRB, TUBB3, SERPINF1, STUB1, TYRP1, ZMIZ1, MACF1, MKNK1, CCT2, SNRNP25,
HAPLN1, CRIP2, ABCA6, HELLS, PLEK, G3BP1, SRPX2, BCHE, CUEDC2, FPGS, TUBB4B, NKG7, SELE, PRR11, PCYOX1, RHOBTB3, ZBTB20, SULF1, MAP4K4, NDRG4, KPNA2, ACTA2, CORO1A, LTF, WT1,
CLUH, BEX1, SNX7, TOP2A, FNBP1, AREG, ZW10, STK38, CNN3, GATA6, CYBB, GPI, PTX3, ZNF587, S100A8, ITM2A, KHDRBS3, SLC16A2, PPP2R3C, SLC38A10, TRH, PLSCR4, PLK2, CST4, NID1,
OLFML3, PLOD2, COL11A1, FAP, TUBB2A, SOX11, SMARCA1, PRTN3, WASF1, ECM2, NIP7, ABCA1, MNDA, CCNA1, NDUFA8, TIMP3, G0S2, KLF2, CALHM2, ALDH1A3, CCL4, S100B, SCG2, ATP6V1B1, F2R,
TMEM176B, ITGAV, LYPD1, GINS1, CDC42EP4, ARMCX1, S100A7, SCRG1, GTF2H3, CYC1, KCNE4, NR2F6, HNRNPAB, INHBA, HNMT, PTTG1, DIXDC1, ARMCX2, MYRIP, SORBS1, AGT, CSF1R, HCK, HSPA2, IFITM3,
IDH2, CALML3, NR4A2, SFRP4, S100A9, OXTR, GASK1B, LHFPL6, SEMA4C, ARL6IP1, ASCL1, ECHDC2, CD200, B4GALT6, SORL1, JPT1, CSRP1, DKK1, SPARC, ELANE, MEIS2, GRIA2, RFC3, LZTS3, SORBS3,
COL10A1, TUBB2B, ATP8B1, VCAN, FCN1, JCAD, PRRX1, HNRNPL, PXDN, HAS2, LRRC37A3, CDC20, NPIPB3, ITGB2, RPP40, PTGIS, COL5A2, TEAD1, GINS2, NOP16, MARCKS, THOP1, FNBP1L, TSPAN12, MRPS2,
PHLDA1, JAG2, CILP, CST1, ATP2B2, NME4, MPHOSPH8, ZNF264, CCNF, ZNF551, ABCA8, MAFB, GPX1, VCAM1, DMD, THBS1, AUTS2, LAPTM5, COL8A1

Down-regulated or lower (247):
PRKAR2B, EZR, DUSP5, CXCL14, MAP7, RPS4Y1, CCL2, NMU, ACSL3, MICALL1, ENO2, TSC22D1, DDIT4, BAG3, JCHAIN, BLNK, SECTM1, TXNIP, AQP3, ODC1, EIF5B, ALDOB, SGPP1, ARHGEF18, VAMP1,
PARP12, MLPH, GADD45A, GPNMB, KRT18, ABCG1, PAK1, ZNF589, SLC16A6, AKR1B1, RRAS2, ACP5, PRAME, KANSL2, PPP1R2, KLF4, BHLHE41, AKR1C1, FGF13, SFTPD, ANK3, TPSB2, SIK1, CLIC5, GATA2,
ATF3, TPSAB1, UCP2, ASNS, CD27, SLC6A8, KRT19, MAST2, UVRAG, PIK3CA, PALLD, CPVL, LY75, FTH1, TPD52, BAG2, LTBP4, RGS10, FOXF2, CD9, TMPRSS2, CHN2, CXCL8, GDF15, SSBP2,
HSPB3, FBXL14, COL2A1, KLF10, SNX10, STK26, CDKN1C, PDE9A, ITIH5, ATP1B3, S100P, TRPM4, HERPUD1, HLA-DQA1, KRT7, CRYM, IGF2BP3, NVL, CDC42EP3, MAGEB2, FKBP1B, TOB1, GALNT12, CLEC2B, GPR18,
LGALS4, DCK, SNX13, SLC38A1, MCOLN1, WTAP, LDOC1, APOBEC3B, MAGEA12, ATP2B1, MZB1, CDKN1A, COL9A2, VAMP8, GABRP, MME, CHST2, WIF1, SLC7A11, RAB20, CLEC3B, CAST, ARL8B, LAPTM4A, MAGEA1,
DNAJB2, BTG2, NELL2, SCGB1A1, HSD17B2, SNAP23, TMEM87A, AIM2, AKR1B10, NUPR1, ADAM28, PTN, NEDD9, IFT57, TSPAN13, HMG20B, AGR2, ID1, ASS1, GCC2, HMGA1, RGCC, MAOA, TM4SF1, RETREG1,
PROM1, CPM, PLCL2, TMT1A, PMEPA1, CASP8, BIK, ATP6V1C1, CTSE, POLR1C, FEZ2, HIC2, ATP6V1E1, SFTPB, PYCR1, EDN3, JOSD1, IL15, ACOT9, SEL1L3, AMDHD2, MMP7, LEF1, KCNJ15, TRIM2,
CCN3, SFXN3, GPRC5A, PLPP2, TNC, HMOX1, TNFRSF17, METTL9, OPN3, MT1M, KDM5D, PLAAT1, MET, TCIM, BRD4, MCUB, CXADR, LY6E, MTCL1, UFD1, PIR, G6PD, TGFA, HK2, E2F2,
PRKCZ, VAT1, POPDC3, TMPRSS3, ARFGAP3, MAOB, CHPT1, HCFC1R1, PIM2, VNN1, MTFR1, CD55, TGFBI, FOXF1, SSX1, UBE2E3, AKR1C3, ALDH1A1, RBM47, EIF3D, CCL20, ISG20, R3HDM4, COPS7A, KRT8,
FOSB, ETS2, SLC2A1, SOCS1, CEBPG, PFDN5, MAGEA3, CCL13, COL4A5, ST13, FUCA1, POU2AF1, IRF4, ARAP2, PLEKHF2, SLC7A8, LAMA5, SNAP29, MAGEA6, CD59, PDK3, ABCC1
